Gene list: MET knockdown 96h HT29
Species: Homo sapiens
Database: Enrichr library L1000 Kinase and GPCR Perturbations
Set type: genes differentially expressed after knockdown, knockout, mutation or overexpression of the named gene
Resource: https://clue.io/

Up-regulated or higher (300):
ABCB8 ABCD1 ACR ACRV1 ACTG1 ADH1A ADORA2B ADPRH AHI1 AIRE AKAP13 ANXA2P3 APOL5 ASAH1 ASCL3 ATF7 ATOH1 B3GALT1 B9D1 BMP3 BMP8A BTG4 BTN3A1 BTNL2 C22orf31
C2CD2 CABP5 CAT CCDC70 CD22 CD5 CDC27 CDC42EP2 CDK19 CDK5R1 CDKL5 CDX2 CEACAM3 CFAP410 CFAP74 CHML CHRNE CHST3 CHST5 CLOCK CNGB3 CNOT4 COL11A1 COL19A1 CPT2
CRHR2 CSN2 CTAGE11P CTLA4 CYP1A1 DAB1 DCAF13 DCAF7 DCC DCTPP1 DDX25 DGKI DHCR7 DKFZP434C153 DLEC1 DNAJA4 DNAJC4 DRC11 DTNB DUX4L8 DYM DYRK1A E2F2 EBNA1BP2 EFCC1
EGR2 EIF2B4 EP400 ESR2 FAH FAS FBXW10B FEZF2 FGF16 FLJ20712 FRYL FSTL4 FTSJ3 GABRB3 GABRG3 GABRQ GAS8-AS1 GIGYF2 GJA9 GJB3 GML GNAT1 GPATCH8 GPR135 GPR50
GRID2 GRIK4 GSK3A GUCA1A H2AP H4C4 HCRTR1 HDGFL3 HDLBP HHIPL2 HIVEP3 HLCS HOXA2 HOXA6 HSPA6 HTR1A HTR3B HTR4 HUWE1 IGH IGHG1 IGLV6-57 IHH IL3 IL33R
INE1 INPP5K INTS3 IRGC ITGB4 ITPK1 ITPKC KCNE1 KCNH4 KCNJ4 KCNN4 KDM6B KIAA0319L KIAA0753 KIR2DS3 KIR2DS5 KIR3DX1 KRT37 KRT38 KRTAP1-3 KRTAP5-9 LAGE3 LAMB3 LIAS LLGL1
LMO4 LOC100130741 LOC145678 LOC57399 LOC730227 LOC80054 LZTS1 MAGEC3 MAGEL2 MAPKAPK5-AS1 MARK3 MBL1P MKRN3 MKRN7P MLH3 MNMIP1 MOK MOS MPIG6B MRPS7 MS4A5 MTUS2 MZF1 NCR1 NCR2
NLRP1 NR1I2 NRG2 NSUN7 OPRM1 OR1A1 OR1F2P OR6A2 OR7C1 OTUD4 OTUD7B OVOL1 PART1 PBOV1 PDE11A PDE12 PDE6G PDHX PHF24 PHKG1 PIGF PIK3C3 PKIG PLA2G2F PLEKHG6
PNP POLI POLR2L POM121L2 POU3F3 POU6F2 PPP2R1A PPP4R4 PRAMEF11 PRDM14 PRMT8 PROP1 PRRG3 PTPN21 PYGO1 RAB40A RAP1GAP RBKS RBMXL2 RCVRN RDH8 RECQL5 RFX2 RFX3 RHBDF2
RIPOR2 RPL28 RPL35 RS1 RSRC2 SCARB1 SCLY SCN10A SCUBE3 SEMA4G SEZ6L SIRT7 SLC25A37 SLC35C1 SLC49A3 SLC66A3 SLIT1 SMPD3 SNAPC3 SOCS3 SOX11 SOX21 SP3P SPRY4 SRY
STAP2 STAT5B STK24 SYDE1 SYNGR4 TAAR5 TACR3 TAF4 TAOK2 TAPT1 TAS2R4 TBC1D22A TBR1 TBX19 TCTN1 TF THRA TMEM50A TMEM94 TNFSF11 TNNI3K TNR TP53BP2 TRIM15 TRIM46
TSNAXIP1 TSPY1 TTC22 TULP2 TWNK UBR2 UGDH ULK4 USP9Y VAV2 VWA8 XCR1 YY2 ZBTB7A ZKSCAN5 ZMYM4 ZNF197 ZNF280B ZNF446 ZNF614 ZNF638 ZNF749 ZNF835 ZSCAN5A ZZEF1

Down-regulated or lower (300):
A4GNT, ABCB4, ABCC9, ACAT2, ADAM22, ADRB3, AFF2, AGBL5, AGTR2, AIPL1, ANAPC15, ANKRD34C, ANKRD55, APBB3, API5, ARFIP2, ARHGAP6, ASB4, ATP2B3, ATP6V0A2, ATP6V0B, ATXN7L1, AUNIP, BAP1, BIRC5,
BLVRA, BMP4, BRAP, BRDT, C2CD2L, C2CD5, CAMK2G, CCDC25, CCDC87, CD40LG, CD44, CD46, CDC5L, CDKN2A, CENPN, CHAF1A, CLCNKB, COA1, COMMD9, CPSF1, CPVL, CSRP1, CXCR5, CYP2A7P1, CYP2U1,
DAO, DCLRE1B, DCTN1, DCTN2, DDAH1, DDR1-DT, DDX28, DDX43, DHODH, DIP2C, DIRAS2, DNAH2, DRAP1, DSTYK, E2F1, EDRF1, EHHADH, ELAC1, ELK4, EXOSC2, FAM13C, FAM149B1, FAM66D, FLJ11292, FLT3LG,
FOLH1, FOLH1B, FOXC2, FTL, GABARAPL3, GALK2, GAN, GATA2, GINS3, GNGT1, GNS, GOLGA6A, GOLT1B, GPATCH2L, GPATCH4, GPR107, GPR45, GRIK2, GRM1, GRN, GRWD1, GSN-AS1, GUCA1B, H2AC15, HAUS5,
HDAC6, HGFAC, HLA-DRB4, HMG20B, HMGCS1, HMGXB4, HSPA12A, HUNK, ID2B, IFNA6, ILRUN, ITGB8, JPT2, KCNA1, KCNA10, KCNAB3, KDM1A, KIAA1654, KIF2C, KLF17P1, KLHL1, KLHL20, KLK15, KNL1, KRT19P2,
KRT32, KRT35, KSR1, LAMTOR5, LBR, LCAT, LGMN, LIMK2, LINC00574, LINC01587, LOC100130331, LOC100294145, LOC400084, LOC647070, LOC729164, LUZP2, MAGEB3, MAGEB4, MAL, MASP1, MAU2, MCF2L2, METTL4, MGAT4A, MIF,
MPI, MR1, MROH9, MRPS16, MRPS2, N4BP2L1, NCAPH2, NFKB2, NMUR1, NPY2R, NSDHL, NUP160, NUP85, OR3A1, OR7E24, OVOL2, PAX4, PBLD, PCBP3, PCDHA2, PCDHA5, PCDHB8, PCDHGA11, PCNA, PDCL,
PFDN1, PGAM1, PGP, PGRMC1, PICALM, PKD1, PLEKHH3, PLK4, POFUT2, POLR2I, POLR3F, PPARA, PPFIA4, PPIA, PPIP5K1, PPIP5K2, PPP1R2, PPT2, PRIM1, PRLH, PSMD7, PSMD9, PUF60, PURG, QTGAL,
RAB23, RBBP9, RBM17, RBPJL, RECQL4, RFNG, RPL23A, RPL35A, RPL39, RPL41, RPP30, RPS10, RPS13, RPS18, RPS20, RPS23, RPS24, RPUSD2, RREB1, RRH, RRP8, S100A4, S100A6, SAA3P, SACK1E,
SCCPDH, SCN11A, SCN8A, SCP2, SEC22A, SEC63, SENP5, SENP6, SF3A3, SH3BP2, SH3GLB1, SHANK1, SHC1, SHMT1, SLC12A4, SLC22A2, SLC25A16, SLC25A30, SLC26A6, SLC30A4, SLC38A1, SLC6A2, SLC75A1, SLCO1A2, SMAD6,
SMIM2, SNAP91, SS18L1, STXBP5L, SUPT20H, TAAR3P, TBX1, TCL6, TCP10L, TDRD1, TFDP3, THAP11, THOC1, TIMELESS, TM9SF3, TMCO1, TMEM109, TMEM143, TMOD2, TNK2, TOP3A, TOPBP1, TOX, TPO, TPSAB1,
TPSB2, TRAFD1, TRAIP, TREH, TRGV5, TRHDE, TRMU, TROAP, UBIAD1, WDR70, WRNIP1, XIAP, ZBTB14, ZC2HC1A, ZMAT5, ZNF154, ZNF221, ZNF222, ZNF234, ZNF287, ZNF576, ZNF639, ZNF76, ZNF771, ZP2
